Set: Vismodegib_Hs 766T
Species: Homo sapiens
Database: Harmonizome dataset Tahoe Therapeutics Tahoe 100M Perturbation Atlas
Description: Vismodegib perturbation in Hs 766T cell line (Tahoe Therapeutics)
Set type: drug perturbation
Association: gene-drug perturbation associations by differential expression of gene following drug perturbation
Measurement: gene expression by RNA-seq

Increased expression (100):
MTSS1, AHNAK, PALM2AKAP2, ST3GAL6, PHLDB2, SLC35F3, TRIO, SMAD3, CD44, FOXO1, LMO7, ITGA2, KCNMA1, MACF1, NAV2, DOCK5, PRELID2, PTK2, BCAR3, MYOF, ASPH, OSMR, BMAL2, CAPRIN2, PLEC,
LAMC2, MYH9, RIN2, CEMIP, CTNND1, KIAA1217, PDE4D, HIVEP2, RAI14, RABGAP1L, BCL2L1, DSCAM, ASAP1, MBNL1, GRB10, SLC5A3, PSD3, ESYT2, ANO6, VCL, LAMC1, SEPTIN9, NEK7, ASAP2, DCBLD2,
NRIP1, ARHGAP21, AMOTL1, FNIP1, PODXL, PICALM, DDX60L, AKAP13, EXT1, RAB10, RAD51B, FNDC3B, SMYD3, MAP4K4, CD59, ADAM19, SLCO1B3, BLCAP, NAB1, OGA, CDH11, SLC45A4, AOPEP, NF1, IMMP2L,
RICTOR, MYO9A, KLF7, ITGA3, SBF2, ITCH, ANKRD10, CUL4B, NCOA3, RERE, FRMD6, MEF2A, KCNK1, BRIP1, BARX2, B4GALT5, DST, KIF16B, RPS6KA3, ETS1, KDM6A, SOX13, MSN, CELSR1, PCCA

Decreased expression (100):
TIMP3 GAPDH PTMA TMSB10 CLU B2M HSP90B1 RPS8 RPS6 POTEF S100A10 NDRG1 LDHA IFITM3 RPS21 MT2A TMSB4X ANXA1 MARCKS GNAS RPS13 FTL KRT17 TPT1 RPS3
ATP1B1 SQLE LOC112694756 HLA-B RPLP2 S100A9 RPS19 RPL12 RPL8 PPDPF SH3BGRL3 DSTN IFITM1 HSP90AB1 RPLP1 RPL11 NUCKS1 LMNA STC1 HSPG2 S100A2 YBX1 S100A6 RPS14 RPS25
SCD RACK1 RPL35A RPL23 S100A11 FTH1 ENO1 HSP90AA1 P4HB RPL26 ARL6IP1 APLP2 RPL34 PFN1 RPS23 TAGLN2 CALR PSMA7 RPS27 RPL31 RPS24 RPS12 RPL37A PKM ARPC5
RPL37 EIF1 PGK1 CNRIP1 PDIA3 YWHAB LGALS1 RPL27A RPLP0 CSTB CAV1 MT1X RPL36 PTP4A2 RPL30 IGFBP4 SLC25A5 RPL32 RPS27A RPS20 TOP2A MORF4L2 HLA-E LMAN1 IGF2
